# KO-143

Organism: Homo sapiens
Source: Harmonizome dataset LINCS L1000 CMAP Chemical Perturbation Consensus Signatures
Set type: small molecule perturbation
Association: gene-small molecule associations by differential expression of gene following small molecule perturbation
Measurement: gene expression by L1000 assay

Increased expression (2):
PCK2, TRIB3
